Minocycline
Homo sapiens, Enrichr library LINCS L1000 Chem Pert Consensus Sigs

Set type: genes differentially expressed after treatment with a drug or compound
Resource: https://maayanlab.cloud/sigcom-lincs/#/Download

Up-regulated or higher (242):
RGS5, LDLRAD4, TLE1, SCML1, CLEC11A, LCP2, SORBS1, CNN1, LY75, CEBPG, NCAM1, PER1, PEG3, SULF1, SELE, MID1IP1, RIPK2, FAM216A, PYCARD, PLS3, STXBP2, BCL2A1, TGFB1I1, AKT3, SOD2,
HEY1, INHBA, EDNRA, GREM1, ALDH2, NKG7, ATG3, TNFAIP2, CCL5, GOLGA8A, HCK, CEACAM7, MMP11, TP53, LSP1, TNIP1, ISLR, SLC2A6, FOXN3, CDKN2C, ACVR1B, FBN2, NFKBIA, BHLHE41, THBS2,
CREBL2, OLFM4, GPX4, PNRC1, FKBP5, COMP, NID2, CXCL3, MYB, ESD, CEACAM5, CDKN1B, ROBO1, MINK1, POSTN, VEGFA, PRPS2, PDGFRL, CCNI, CLCA1, TNFAIP3, HSD17B11, DGLUCY, ADD3, TGFB3,
TWIST1, IRS2, REG1A, PBLD, WSB1, DACH1, RALA, CX3CL1, FGR, MPC1, DCK, ELANE, CFP, KLHDC2, SLC26A3, FAM117A, GATA6, HMGB2, SPI1, DENND5A, EPCAM, MCCC1, SELENOW, HOXC6, GPA33,
KLHL24, MTHFD2, CRIP1, MYRIP, WDTC1, CERS6, OXA1L, WDR7, NCK1, BEX1, MMP9, UGT8, EIF4EBP1, PROM1, PAN2, DYNLT3, JADE2, COL5A2, DGKZ, COL16A1, IFITM1, RARRES1, ADGRE5, IL1RN, DSP,
PDZRN3, ARID4A, GOLGA8H, IFITM2, SAP30, LGALS4, PHGDH, EIF3K, RNF128, MFAP5, KLF9, SORBS3, TGIF1, ATP5MC2, IL1B, DMD, TIAM1, PSMG2, PLAC8, GABRP, CCL20, PTGER3, CTSK, XBP1, PADI2,
ANXA6, CDH17, ACTA2, APOLD1, NUPR1, ACSL5, NBN, FXYD6, EFHD1, TMEM176A, FAR2, NINJ1, RRAGA, STAR, DDIT3, DDIT4, LEFTY1, ASPN, NAP1L3, IL2RG, CXCR4, SNAI2, GNAQ, MYT1L, NEK2,
SPARC, CXCL5, ZFAND1, MGP, RGS4, GAS1, RAMP1, G0S2, HEPH, GMDS, HIGD2A, NEFM, CXCL2, PLSCR4, MMP12, POLR2I, APOD, DEPP1, BRD3, NR1D2, TCEAL2, PCP4, CD200, TRIB3, HSD11B2,
CLMN, TNFAIP6, NVL, CXCL8, ENPP1, TSC22D3, RELB, ASS1, NPTX2, CPT1A, UQCRC1, CLDN8, MTMR11, ZBTB18, INSR, BGN, CD37, WASHC3, PKP2, STAT5B, ICAM1, CEBPD, TIMM9, CRABP1, FAM169A,
DCUN1D4, COL10A1, SPINK1, CHEK2, ACAT2, KLF2, AZU1, PENK, MUC2, RAC2, NDN, NPIPA1, PLN, CCNB1IP1, PIK3IP1, RFC4, SERPINA1

Down-regulated or lower (242):
ABCC4, ABLIM3, ACSL3, ADA, ADAM9, ADRB2, AHNAK2, AKAP12, AKAP8, AKR1B10, AKR1C1, AKR1C2, AMD1, AMMECR1, ANPEP, APLP2, AQP1, AQP3, AR, ARHGAP29, ATF5, ATP1B1, AZGP1, BAG3, BBOX1,
BZW1, C1QA, C1QB, C1R, C4BPA, CADM1, CAMK1, CAV1, CAV2, CAVIN1, CCL2, CCR2, CD151, CD163, CD59, CEMIP2, CHORDC1, CLTC, CLU, COBL, COL4A5, CORO1C, CPA3, CPB1, CRYAB,
CTSB, CTSC, CYB5R1, CYP2A6, CYP4B1, DAB2, DDX3X, DEFB1, DHCR24, DNAJA1, DNAJB1, DSE, DSTN, DUSP5, DUSP6, EFNB2, EGR2, EMP1, EPHA2, EPHB2, ETF1, EZR, FABP4, FASTKD5, FCGR2B,
FCN3, FGFR3, FLRT3, FOLR1, FOSL1, FOXC1, FSD1, FUCA1, G6PD, GALNT2, GCLM, GDE1, GLDC, GLIPR1, GLS, GNG11, GPRC5A, GPX3, HBB, HBD, HLA-DQA1, HMOX1, HS3ST1, HSP90AB1, HSPA1A,
HSPA4, HSPA5, HSPA6, HSPA8, HSPE1, HSPH1, ID1, ID3, IDI1, INSIG1, ISG20L2, ITGA3, JCHAIN, KAZN, KCTD5, KLF10, KRT15, KRT16, KRT17, KRT7, LAPTM4B, LBH, LGMN, LIMA1, LIMCH1,
LPAR6, LRP2, LRRC59, LYVE1, MAF, MALL, MAP7, MCL1, MCOLN1, ME2, MED17, MET, MKNK1, MLEC, MLPH, MS4A4A, MSMB, MSMO1, MTCL1, NES, NEU1, NKX3-1, NLRP2, NMB, NME1,
NOP56, NOTCH2, NPC1, NPL, NRIP3, NRP1, NT5DC2, ODC1, ORC1, OSBPL3, PCNA, PEA15, PERP, PGC, PLA2G15, PLA2G2A, PLAT, PLEKHM1, PLTP, PMP22, PNP, POLR2L, PPBP, PPL, PPP1R3C,
PRDX1, PTPRN2, RAB3B, RAB5IF, RHOBTB3, RIT1, RNASE1, RNASE6, RND3, RRAS2, RRBP1, RRM2, SCGB1A1, SCGB1D2, SDC2, SERPINE2, SFN, SFPQ, SFTPA2, SFTPC, SFTPD, SGMS1, SHROOM2, SIK1, SLC22A5,
SLC30A1, SLC39A6, SLPI, SNX6, SPCS3, SSBP2, STAB1, STAM, STAP1, STIP1, STK17A, STOM, STX3, TACSTD2, TFB2M, TGFBI, TGM2, THBD, TM4SF1, TMCO1, TMEM14A, TNC, TNFRSF12A, TNFRSF21, TNFSF10,
TOB2, TPD52L1, TRIB1, TRIB2, TSLIG3A, TSPAN13, TUBA4A, TUBB2A, TUBB3, TUBB6, TUFT1, TXNRD1, VAMP8, VSIG4, XCL1, ZNF274, ZNF395
